Set: RPL35
Species: Homo sapiens
Database: Harmonizome dataset CM4AI KOLF21J CRISPRi Gene Perturbation Atlas
Description: ribosomal protein L35. Ribosomes, the organelles that catalyze protein synthesis, consist of a small 40S subunit and a large 60S subunit. Together these subunits are composed of 4 RNA species and approximately 80 structurally distinct proteins. This gene encodes a ribosomal protein that is a component of the 60S subunit. The protein belongs to the L29P family of ribosomal proteins. It is located in the cytoplasm. As is typical for genes encoding ribosomal proteins, there are multiple processed pseudogenes of this gene dispersed through the genome. [provided by RefSeq, Jul 2008] (NCBI Entrez Gene Database, 11224)
Set type: gene perturbation
Association: gene-gene perturbation associations by differential expression of gene A following perturbation of gene B
Measurement: gene expression by RNA-seq

Increased expression (295):
IZUMO1, C1orf146, SLC24A5, PDZD9, CLIC2, NFAM1, ANO3, ANKRD2, OR52E5, SEL1L2, IL1R1, P2RX1, ANGPT4, PCDHA1, TSSK6, TMEM235, EQTN, ALOX15, DNAI1, PLA2G4E, TEKT5, GTF2IRD2, ELOVL2, GREM1, SYT15B,
SPATA31H1, ART1, NT5C1B, NRGN, BRINP2, GFRA3, MUC6, TNFSF14, RASSF9, KNG1, CYP2E1, SLC26A9, GYS2, SLC22A9, RAET1E, INHBC, CORO1A, PLEKHG7, GPAT2, MYBPHL, PODN, SYCP1, GRIN2C, CRYGB, KCNJ4,
FAM90A1, MANSC4, TTLL2, RSPO3, TRIM74, SHISA7, P4HA3, MEIKIN, OR2AG1, PON3, HES4, RUNDC3B, TOMM20L, HBZ, NPIPA7, CCDC38, TMEM191B, SLC5A11, PLCXD3, SPATA31G1, SPATS1, GIPC3, UNC93A, SPEM1, FMO1,
CYP2C9, MYZAP, IQCF3, LOC107986837, PIRT, BDKRB2, TTLL13, CCN5, SPMIP10, CIROZ, DRC10, IL6ST-DT, SPMIP3, PNMA8C, GREP1, SMIM31, UBE2L5, VXN, CABCOCO1, DOK2, SMTNL1, SCIMP, KCNAB1, SCRT1, LRIT3,
ZSWIM2, CHRD, TMIE, ARL5C, PCDHB14, LIPK, SOX21, CREB3L3, NPFF, GATA4, OSTN, CSAG3, LTA, WDR93, LRRC73, LRRC72, TIMD4, ABHD15, CACNG2, CLDN23, EFHB, TMIGD2, EFCAB3, HCRT, KLHL6,
CCDC74B, ANKRD63, CYP2A6, PRM1, ERICH6B, ARG1, TRIM50, RANBP3L, CEBPA, NLRC3, DYDC1, HEMGN, IHH, RUFY4, SULT2B1, HSF5, APOD, CCDC154, CTF1, TMEM132E, ABCG8, NOG, ENTPD2, DRD3, VWA3A,
IGIP, SERPINB4, ESPNL, PCDHAC2, GAS2L2, CCNA1, CLEC18A, FKBP1C, EOMES, SLC17A6, MB, MSMP, LGALS14, MYLK2, LRRC15, ITGA10, FGR, PIP, ACSBG2, SHOX2, GDPD3, VWF, TMEM31, CISH, LHX8,
SIDT1, FXYD3, VWC2L, NLRP9, RBP5, VPREB3, FRMPD2, SLC34A2, OR51I2, NFE2, LRRC38, CBFA2T3, PSD2, TRPM2, TGM2, CD8A, TBC1D21, TBC1D28, MC5R, IL17D, SOST, ALG13, PSORS1C1, JPH2, IL17B,
OSGEPL1, ABCB4, MAPT, BAALC, BHLHE40, RANBP9, GRIK3, BDNF, TGFBR3, CKS1B, WDR37, ASPHD1, KBTBD4, ACP7, SERF1A, NOL8, ACER3, UNK, YLPM1, NEIL1, UBLCP1, ARHGEF40, FAM193B, LAMA1, AGBL3,
SLC15A2, B3GNT4, MYCT1, GPR68, COL8A2, ACHE, THAP7, ANAPC10, FAM149B1, TIMP4, SYNGR3, DNAJB12, ZNF12, PRKDC, PSD, AKR1C3, LPAR2, AGMO, SMN2, SNIP1, NHLRC2, NFKBIZ, KLC3, RAMP1, BTBD6,
PHETA1, OVCH2, MROH6, AP5S1, ZNF230, KCNIP3, GHRL, DEUP1, STPG4, LIFR, TFAP4, FAM110A, APP, CRACD, MIA2, GSS, ABCB6, ZCCHC4, RPL26L1, INTS3, VPS25, ALG5, GLT8D1, CCM2L, DDIT3,
ARID4B, PFKFB2, CDT1, WDR6, CHMP1B, CYFIP1, PLEKHM3, CYSTM1, ATP6V1H, SH3RF1, YPEL1, HIPK1, FKBP15, UBE2V1, TUFM, DYNC1H1, CNPY4, DNAJC6, HABP4, ITPRIPL2

Decreased expression (126):
GLIPR1, FAM156A, EFCAB8, ST3GAL1, HRH3, FABP12, RASSF6, SPX, SERTM1, C12orf42, CCDC32, CHTF8, RDH16, KCNK15, MMP3, PRAM1, NLRP10, SLC25A20, MINDY4, HEY1, CYP2C8, LEKR1, ICOSLG, NKX3-1, NDRG1,
CRB3, PKD1L3, AZGP1, SIRT7, PRSS50, PABPC4L, LIPT2-AS1, CERS3, RASA4, SLC17A8, GRID2IP, CEND1, SSC5D, TRIM5, DSCAML1, MGAT5B, WDR91, RANGAP1, SKIC2, CEP162, RPP25, CLDN11, PHF21B, RRAGA, SMCR8,
ZNF385B, PLXNA2, TGFB2, PABPC1L, SGO2, JMJD1C, MATCAP1, FBXW10, CUTC, ZNHIT2, HLA-DQB1, SORBS1, SLC35F4, NDST1, TMEM18, IKZF1, EXOSC3, CYB5R4, PYGB, PRMT7, ENAH, PRADC1, MITF, FEM1C, ENO4,
TCEAL1, ARHGDIG, AUTS2, TTLL5, ZNF260, USE1, YEATS2, ARHGEF10L, UFM1, DCUN1D1, SNX5, SLC35F1, ANXA2, DDX21, UTP14A, VPS13A, CCDC86, UNC45A, NBPF3, MYCBP, KANTR, TM7SF3, RIC3, RRM2B, COL2A1,
SIPA1, SPART, RSRP1, RC3H2, COX6C, PSMF1, EHMT1, SUSD3, EPB41L1, ZMYM5, DENND5A, ACYP2, NDUFAF8, CARMIL2, RETSAT, ANKRD52, MBD1, KIF5C, ZNF737, BMP6, DNAH7, RPS19, SPRED2, FDPS, ADCY7,
ANO4
